Organism: Homo sapiens
Source: Enrichr library RNAseq Automatic GEO Signatures Human
Set type: genes differentially expressed between conditions of a GEO RNA-seq study

Up-regulated or higher (250):
SYNJ2BP, GPATCH2L, RPL23AP64, TTC17, XRN1, ATF2, ERV3-1, RBMS2, RP11-134G8.6, ZFC3H1, RFX7, BCORP1, GSDMB, FLNB, BLTP3A, DGKH, RPL32P3, SULT1A3, MMP8, ZKSCAN8, DYNC1LI2, ATG2B, OTUD3, BLTP1, TMEM106A,
RNF111, BRWD1, KIF27, STAG3L1, BTN3A1, SEL1L, EPG5, SLC12A6, RP11-111M22.2, UBR2, BTAF1, ZKSCAN1, TTL, RP11-632K20.7, LNPEP, LRRC37A4P, SBF2, ZGRF1, CYP3A7, ZSCAN29, LRRC25, ZBTB37, SLC71A3P, DDX17, DCAF8,
DTX3L, MT1G, MDM4, POU2F1, PLEKHH1, CPLANE1, PRPF39, MPV17L, SLC68A2P, SLC30A1, CEP120, DOCK11, FBXW2, TRPM7, HCN3, MT1L, MTCO1P40, FKTN, BACE1, LRP6, C2CD5, MT1X, STARD9, USP44, KLF15,
LPP, USP49, RALGPS1, ATAD5, RC3H2, CDRT4, PEAK1, SFT2D2, RP11-1277A3.2, BACH2, AFF4, FAM227A, SESN3, NHLRC2, NEDD4, RP11-460E7.8, KIF5A, ZSCAN30, CILK1, PRDM10, CCDC144A, ELOVL6, ZNF41, AC006042.8, GNAO1,
XPOT, ANKHD1, BRIP1, ZMAT1, BNIPL, GTF2IRD2, JMY, ARPP21, CALCOCO1, MT1H, ZNF117, MIPOL1, TAOK1, MGAT4A, PIK3C2A, ATF7, TUT4, ZNF605, ANKRD10, FAM228B, HP1BP3, MPHOSPH9, RFX8, BMS1P4, APOL6,
ASNS, SOS2, ALOX12P2, EEA1, ANKRD20A19P, CEACAM21, KDM6B, PTAR1, ZNF286B, SLC6A9, OGT, ATCAY, SLCO1A2, NONOP2, ANKRD18EP, ARFGEF2, KLHL6, SCN8A, RIC1, CA5B, MT2A, HSPBAP1, POLQ, TMOD2, NCOA7,
FBXO43, HHIP, ATXN7, KIF24, TFPI, MED23, PLD1, CCDC88A, ZMYM1, FBXO11, UBXN7, STIMATE-MUSTN1, RP11-244H3.4, PHIP, SPICE1, GAB2, BMS1P1, S100PBP, POGZ, MON2, PPM1E, MGA, RIPOR1, LILRB4, TTBK2,
SOS1, AKAP9, ZNF518A, PCNX1, BRAF, KANSL1L, CCDC14, ANKRD36C, MARF1, NBPF1, ZNF713, INHBE, HMCN1, ZNF252P, KIF21B, SLC7A11, SMG1, MTX3, ZNF445, FCGBP, ZBTB44, RBPJL, RP11-1023L17.1, VPS13C, TRIM33,
PHC3, ZNF767P, VLDLR, MT1F, YTHDC2, NBPF20, FBXO38, DCAF16, ZNF280C, CELP, UHRF2, CARF, PTPRU, PGAP1, GP1BA, MT1E, DMXL2, UTRN, SPOCK1, ZNF292, BCLAF3, SESN2, MAP1B, GEN1, DNAH1,
ZNF770, RP5-862P8.2, PPM1L, MRE11, MYO9A, NFAT5, TMEM52, ABCC5, ZNF585B, ELOCP19, XAF1, DMXL1, AC107982.4, JDP2, RICTOR, ZNF83, KIAA0232, DNM1P46, ZBTB40, BRCA2, GNPTAB, NOTCH2NLA, SYNE2, MYSM1, CAPRIN2

Down-regulated or lower (250):
AAR2 AB019441.29 ABHD11 AC004556.1 AC083873.4 AC092610.12 ACOT1 ACTL8 ADAT3 ADCK2 AK4 AL513523.1 AL513523.2 ALDOA ALDOC ALYREF AP000568.2 APRT ARPC1B ASMTL BCAT2 BCKDK BEX3 BLOC1S5-TXNDC5 BNIP3
BSG BZW2 C11orf96 CA9 CAPSL CCDC102A CCDC12 CCDC124 CCDC85B CCNE1 CCT2 CD300C CD8B CD99 CDK2AP1 CDKN2D CH17-264B6.4 CHLSN CHMP6 CHST7 CIRBP CISD3 CLIC1 CLPP CLTB
CSNK2B CTD-2013N17.1 CTD-2233C11.3 DAD1 DCUN1D5 DDX28 DNAJC30 DNLZ DPF1 DUSP23 EGFL7 EGLN3 EIF1AY EIF3J EIF4A1 EIF4A3 EIF5A EMC8 ENO1 ERFE FABP5P7 FAHD1 FAM174C FAM89A FBXL12
FDX1 FKBP3 GAMT GAPDH GAPDHP60 GCSH GCSHP5 GGH GINS2 GNB2 GPANK1 GPI GRPEL1 GTF3C6 H1-3 H2AX H2BC18 H2BC5 H3C10 H3P6 HES5 HMGA1 HMGB1P10 HMGB1P5 HMGB1P8
HMGB3 HMGN2P36 HMGN3 HPCAL1 HPS6 HR HSP90AA6P HSPB1 HSPE1P3 IGFBP2 IGHV1OR15-1 KDELR2 LDHA LDHAP3 LETM1P2 LGMN LLNLF-173C4.2 LTB LYAR MAGEF1 MANF MAP2K6 MARCHF9 MARCKSL1 MBLAC1
MDH2 MEIS2 METTL26 MIF4GD MPHOSPH6 MRM2 MROH8 MRPL16 MRPL20 MRPL28 MRPS26 MRPS34 NAB2 NASP NEDD8-MDP1 NFIA NICOL1 NOL7 NPDC1 NPM1 NPW NR2F1 NRN1 NSMF NUDC
NUDT19 NUTM2A P4HA1 PAGR1 PCSK1N PDCD1 PDCD5 PFDN2 PFDN6 PFKFB4 PFN1 PGK1 PGLS PIM3 PKM PLEKHF1 PNP POP7 PPP1R14BP3 PPP2CA PPP2R1A PRDM13 PRELID1P1 PRMT5 PRR5
PRR7 PSMB5 PSMC1 PSMC5 PSMD7 PSMG2 PTMAP5 PTPRCAP PUSL1 PYCR3 QDPR RANBP1 RBM42 RBM8A RCC1L RITA1 RNF126 RP11-10G12.1 RP11-111K18.1 RP11-294C11.4 RP11-324J13.1 RP11-61L23.2 RP11-73M18.2 RP11-79P5.3 RP3-461F17.3
RP4-655L22.4 RP4-706A16.3 RPL15P3 RPL24P4 RPS2P48 RPS2P5 RPUSD1 RRAGA RRP1 RUVBL1 S100A10 SAMD1 SDF2L1 SENP3 SLC25A11 SLC66A2 SMIM11B SOCS1 SOD1 SPSB4 SRSF9 SSNA1 STUB1 TALDO1 TBCB
TEDC1 TEX19 THAP11 THOC3 TIMM29 TMA16 TMSB10 TPI1 TPRN TSR3 TUBA4A UBC UBE2S UBE2SP1 UBE2SP2 UQCC4 UQCRFS1P1 WDR18 WNT10A XBP1 YDJC YJU2 ZMAT2 ZNF580 ZNF883

Gene list: Contrasting Utx Demethylases Gskj4 Rna-Seq GSE56691 1
Study: GSE56691
